# Function Brg1 Colitis Colitis-Associated-Cancer GSE112128 1

Organism: Mus musculus
Source: Enrichr library RNAseq Automatic GEO Signatures Mouse
Set type: genes differentially expressed between conditions of a GEO RNA-seq study

Up-regulated or higher (250):
Aadac, Abhd14a, Ace2, Ache, Acly, Ada, Adam10, Agps, Ak4, Aldh1a3, Amd1, Ankrd22, Anln, Ano6, Anxa1, Anxa5, Apoc2, Aqp8, Arhgap35, Arhgef40, Arl1, Tat, Atp12a, Atp7a, Atxn10,
B3gnt5, BC029722, Bcorl1, Brwd3, Btn1a1, Cad, Camsap2, Capg, Capn2, Card14, Cbx5, Ccna2, Ccnd2, Ccs, Cd14, Cd2ap, Cd55, Cdk1, Cebpd, Cela1, Celf5, Cep83, Cers2, Cgnl1, Clca3b,
Clca4b, Clec2h, Clec2j, Clmp, Cntnap1, Coq8a, Crybg3, Ctsc, Ctsf, Cyp51, Dcbld1, Dcp2, Diaph3, Dmgdh, Dnah8, Dnajc10, Dock5, Dock7, Duox2, Duoxa2, E2f2, Eed, Egln3, Eif2s1, Elac1,
Elovl1, Enpp1, Epb41l2, Epb41l4b, Erh, Ero1a, Esr1, Etfbkmt, Fam3d, Fgf1, Fgfr4, Galnt4, Gk, Gm44223, Gna14, Golm1, Got2, Gpat3, Gprc5a, Gpx2, Gsta1, Gsta4, Gtf2h2, Gvin-ps5, Heg1,
Hif1a, Hipk3, Hoxb13, Hoxd13, Hsd17b11, Hsd17b7, Hsp90aa1, Hspa4l, Iars1, Idi1, Ifrd1, Il33, Isyna1, Itgav, Itgb5, Itih2, Itih5, Jpt2, Kif11, Kif20a, Kpna2, Kyat1, Lamc1, Ldha, Lipg,
Lpgat1, Lrrk2, Lss, Manba, Map7d1, Marcksl1, Mcm3, Met, Mgat4a, Micall2, Mmp14, Mob3a, Ms4a12, Mthfd1l, Muc13, Myo1c, Myof, Nccrp1, Nde1, Ndrg2, Nedd4, Nfkb2, Nol3, Notch2, Notch3,
Nqo2, Nr2f2, Nt5c2, Oprd1, Pa2g4, Pde11a, Pdss2, Pdxdc1, Pgap1, Phlda1, Phldb2, Pik3c2g, Pkp2, Pla2g12b, Plaa, Plce1, Plek2, Plscr1, Pnp, Pnpla1, Pof1b, Prc1, Prdx6, Prkacb, Prps1,
Qars1, Rab31, Rarg, Rasal2, Rbm14, Rbms1, Rdh10, Rdh11, Rdx, Reg3b, Reg3g, Resf1, Rpl3, Rras, Rrm1, S100a11, S100a14, S100a16, Scd2, Scpep1, Sfn, Slc16a12, Slc25a12, Gda, Slc25a35,
Slc25a4, Slc2a6, Slc4a3, Slc4a4, Slc5a6, Slpi, Smad4, Smc2, Snrpn, Snx24, Acat2, Spag17, Sprr1a, Sprr2h, Spry4, Srd5a2, Ssh2, St6galnac4, Stam, Stra6l, Syt6, Tcf24, Tcf7l1, Tfrc, Tgfb1,
Tgm2, Thbs4, Tlcd2, Tlcd3a, Tmem253, Tmpo, Tomm40, Top2a, Tor4a, Trim15, Trim40, Ttc3, Ttl, Tuba1b, Tubb5, Ufsp1, Uhrf1, Unc13b, Unc13d, Vsig1, Wwc2, Ywhag, Zdhhc13, Zfp217, Zfp512b

Down-regulated or lower (250):
1810065E05Rik, A4gnt, AA986860, Abca12, Abcb1a, Abcc3, Acaa1b, Acer1, Acp6, Acsf2, Adam15, Adck5, Adra2a, Akr1c14, Aldh1a1, Aldh1b1, Als2cl, Ank, Ano1, Apob, Apol10a, Apol6, Apol7a, Apol9a, Apol9b,
Aqp1, Aqp4, Arhgap27, Aspg, B2m, B4galnt2, Baiap2l2, Bche, Bkgd, Bmp3, Btnl1, Btnl5-ps, Btnl6, Ca1, Ca12, Ca2, Ca8, Cacnb3, Cbs, Ccdc9b, Ccl6, Cdhr5, Ceacam20, Ces1d, Ces1f,
Ces1g, Ces2a, Ces2b, Ces2c, Ces2e, Cideb, Cisd3, Clca1, Clcn2, Cldn15, Clec2e, Cmpk2, Cpt1a, Crybg2, Cubn, Cpn1, Cyp2c55, Cyp2c65, Cyp2d12, Cyp4f14, D630045J12Rik, Ddx60, Dgat2, Dio1, Dmbt1,
Gpt, Emp2, Epas1, Epb41l1, Epb41l3, Ephx2, Eps8l2, Espn, Fahd1, Fgfr2, Fgfr3, Fgl2, Fhl1, Fmo5, Fth1, Fzd5, Gal3st2c, Glrx, Gm5431, Gpr15lg, Gsdmc2, Gsdmc3, H2-Q1, H2-Q2, H2-T23,
H2-T3, Hadh, Hdac11, Helz2, Hepacam2, Herc6, Hkdc1, Hmgcs2, Homer2, Hsd17b2, Hsd3b3, Ifi47, Ifit1, Ifit1bl1, Ifit2, Ifit3, Irf7, Irgm1, Isg15, Isx, Itpr2, Kbtbd11, Kcne3, Kcnh3, Kcnk5,
Kcnq1, Kctd12, Kctd17, Klk1, Krt20, Lamb3, Lgals9, Lpl, Lpo, Mal, Malrd1, Maoa, Mep1a, Mep1b, Mfap3l, Mgll, Mgst2, Mier3, Muc2, Muc3a, Muc4, Mxi1, Mylk, Myo1a, Naaladl1,
Naip5, Naip6, Nherf4, Nlrp6, Nqo1, Nrp2, Nuak2, Oas1a, Oas1g, Oas2, Oas3, Oasl1, Oasl2, Optn, Osr2, Otc, Parp12, Pbld2, Pcsk5, Pcsk9, Pde8b, Pdlim2, Pdxk, Phf11d, Phldb1,
Phospho1, Pkp1, Ccn3, Pm20d1, Ppara, Prkg2, Prlr, Prom1, Prpsap1, Prss23, Prss30, Rab11fip4, Rap1gap2, Rfk, Rnasel, Rnf152, Rnf213, Rorc, Rsad2, Sbk1, Scarb2, Scin, Septin5, Serpinb5, Sh3tc1,
Shisa5, Slc10a2, Slc13a1, Slc17a4, Slc1a5, Slc22a1, Slc25a37, Slc27a4, Slc30a10, Slc4a2, Slc51a, Slc6a6, Slc8a1, Slfn4, Smarca4, Smim24, Sned1, Snrk, Sptssb, Srgap3, Sstr1, St3gal4, St6galnac2, Stard5, Stat2,
Stk10, Sult1a1, Tff3, Thra, Tle3, Tmem171, Tmem238l, Tmt1b, Tpsg1, Trim30d, Trpm5, Tsc22d1, Tsku, Ttyh3, Uba7, Ugdh, Ugt1a6a, Ugt2b5, Unc93b1, Upp1, Usp2, Xaf1, Xpnpep2, Zbp1, Zg16

Study: GSE112128
